# Hierarchy Based Ribosomal Capacities GSE125232 1

Organism: Mus musculus
Source: Enrichr library RNAseq Automatic GEO Signatures Mouse
Set type: genes differentially expressed between conditions of a GEO RNA-seq study

Up-regulated or higher (250):
Cdc42ep5, Nipal1, Inava, Efnb2, Klhl2, Tspyl1, Lurap1l, H2bc6, Frmd4b, Adamts15, Pdzrn3, St3gal6, Plek2, Il22ra1, Tox3, Tsc22d1, Gprc5a, Ikbke, Tnnt2, Rsad1, Naip2, Zfp791, Neurl3, Tnfsf15, Tsc22d2,
Mcu, Marcks, Fut2, Ugcg, Calm2, Galnt3, Lratd1, Mecom, Kcnj2, Acsbg1, Mst1r, Mlph, Ttll7, Chac2, Pdgfa, Efcab5, Rasip1, Tmem71, Prss16, Fam20c, Hpcal4, Dppa5a, Smim14, ADSS, Abca12,
Pllp, Clca3b, Agr2, Gss, Fgf15, Vasp, Mal2, Klf13, Hbegf, Klf6, Chmp6, Pstk, Capza1-ps1, Rhpn2, E2f2, H60c, Rap2b, Pdgfb, Id1, Uap1, Dlk2, Nol4l, Nt5c1a, H2bc4, Tnfaip3,
Ocln, Serpinb6a, Net1, Rinl, Triobp, Apobec1, Pkhd1l1, Fbln2, Klf10, Adap1, Ripply3, Gimd1, Sdcbp2, Epb41l1, Epn3, Plaur, Pxdc1, Il18rap, Hcn1, Ttyh1, Arhgap40, Msh5, Wnk4, Tgfa, Tbl1xr1,
Akr1c19, Plet1, Nqo2, Pitpnm3, Rassf3, Serpinb6b, Krt13, Gsta1, Dagla, Gpr85, Zfpm1, Aldh1a3, Insig2, Capn5, Prom1, Mid1ip1, Pear1, Atoh1, Celf4, Eepd1, Phldb2, Fsd1l, Dse, Snrk, Errfi1,
Areg, Ier5, Fermt1, Paqr8, Sytl2, S100a16, Tmem254, Slamf9, Spats2l, Sack1e, Atg4c, Vsig1, Palld, Npnt, Tspan8, Tmsb4x, Frat2, Nfkbiz, Ccdc68, Kcna1, Vnn1, Zc3h12a, Vstm5, Sema3e, Creb3l1,
Tmem150b, Nicn1, Zfp219, B4galt4, Id3, Ano8, Coa3, Syt16, Ppef1, Gcnt3, Emp1, Eya2, Nxnl2, Lamc2, Dennd11, Arrdc3, Cx3cl1, Acer3, Rnd3, Cd14, Nr1h4, Fut2b, Pde2a, Chst4, Abcc3,
Cdk3, Dll1, Plat, Stim2, Itga2, Dok4, H1f2, Tcim, Chmp2b, Zbtb18, Mmd, Slc35d1, Cd47, Scara3, Tfdp2, Tm4sf1, Ccl28, Gm4787, Ngly1, Tubal3, Adam8, Cisd1, Tspan2, Neurl1b, Mrc1,
Arhgef40, RP24-560O24.2, Sct, Syt1, Orai2, Stk25, Rab27a, Pard6b, P3h4, Itga3, Rmdn2, Niban1, Il1rn, Apc, Cnnm4, Itprid2, Mppe1, Cldn9, Rnf141, Ccdc71l, Anxa11, Cerk, Mtmr11, Sema4b, Sri,
Rnf19a, Ano1, Gm10080, Fzd5, Bmp3, Gjb5, Aqp3, Cd2ap, Nid1, Vcam1, Fam43a, Fbxl5, Steap2, F3, Ern2, Ccdc6, Upk1b, Spdef, Casp4, Anxa8, Galnt2, Cxcl1, Lman1l, Zdhhc17, Erln

Down-regulated or lower (249):
Sh3pxd2a Snx10 Rab11fip5 Serinc5 Otud3 Timp3 Zfp94 Prelp Kazn Chp1 Rgcc Elmo1 Rbbp8nl Tmem45a Gm8741 Yeats2 Nrtn Ablim3 Golga7b Itln1 Alyref2 Otop1 Wnk3 Zfp462 Nhs
Krt39 Pla2g2f Itpkb Sox9 Gm10689 Sec14l1 Afap1l1 Bltp3a Sema3f Zdhhc14 Gm20517 Lyz1 Vgll4 Nrip3 Prss23 Csf1 Dact1 Ifitm2 Tmem266 Tmem131l Trdmt1 Sema5a Gnb1l C130073F10Rik Tcf7
St7 Lrig3 Trim12a Zfp553 Vim Nebl Gars1 Pla2g2a Tspan12 Mab21l4 Lhpp Grhl3 Nipal4 Tmem171 Chst15 Adamts1 Cep112 Pla2g5 Gramd1a Trmt9b Zfp697 Sez6l2 Cttnbp2nl Cib2 Zfp518b
Htr4 Rassf10 Ripor2 Podxl Yaf2 Ptgs1 Rab15 Cited4 Col14a1 Zc3h12c Zdhhc23 Rnf43 Adamts9 Pmm1 Cspg4 Itpr1 Rbms3 Atp6v1c2 Wnt6 Gm8113 Bmp7 Adam19 Fam78b Esam Dennd2a
Scn2b Gm19680 Rgs16 Krt90 Dach1 Fam89a Fhod3 Tns4 Cd244a Dcdc2a Gjb2 Fasn Scarb1 Lect2 Eya4 Sema4f Sox7 Sulf2 Tspan32 Hpdl Gja5 Lrig1 Fxyd6 Slco5a1 Cbx2
Sema7a Tmem158 Efna3 Tnfrsf11b Tbc1d12 Kcnn2 Adgrl2 Slc14a1 Oat Fstl3 Loxl4 Prickle1 Dlg5 Serpinb1b Dpp6 Axin2 Etv6 Stra6 Prox1 Exoc6b Plekhg5 Sulf1 Serpinb9g Pax9 Reep1
Chst3 Msi1 Gm5537 Ptpro Rcor2 Styx Alpk3 Gdf11 Fam222a Zbtb20 Rnase1 Zfat Trim16 Rgs7 Tnfrsf19 Hopx Dync1i1 Stk40 Epb41 Prkch Gga2 Cracr2a Cnfn Enc1 Septin1
Sh3bp1 Pou2f3 Smoc2 Fgf18 Ptprb Efna4 Tnfsf9 Cpn1 Slc22a3 Tent5c Ccdc141 Chic2 Spata13 Scel Itpripl1 Synpo2l Map6 Dtna Lzts2 Tgfb3 Ascl2 Scrn1 Susd1 Zfp862-ps Tgif2
D630045J12Rik Sorcs2 Cryab Ccdc80 Kcnq1 Trpm6 Fmnl2 Arhgef26 Shf Zfp503 Plxnb1 Sfrp5 Ca12 Col1a2 Pthlh Tead1 Lgr5 Acaca Irf8 BC021891 Ttll5 Mrs2 Khdc1a Rgs12 Greb1l
Chn1 Ago1 Sp5 Elf5 Kcnq5 Lifr Satb2 Sox21 Aldh18a1 Cdh2 Igsf11 Mmp7 Rasgrf1 Hunk Plekho2 Plekhs1 Shroom4 Klhl21 Siglec15 Dlgap1 Greb1 Apln Hs3st6 Mllt6

Study: GSE125232
